Organism: Homo sapiens
Source: Harmonizome dataset LINCS L1000 CMAP Signatures of Differentially Expressed Genes for Small Molecules
Set type: small molecule perturbation
Association: gene-small molecule associations by differential expression of gene following small molecule perturbation
Measurement: gene expression by L1000 assay

Increased expression (77):
- 1060P11.3
- ABAT (4-aminobutyrate aminotransferase)
- ADIRF (adipogenesis regulatory factor)
- ARMCX3 (armadillo repeat containing X-linked 3)
- ASS1 (argininosuccinate synthase 1)
- BLNK (B cell linker)
- BLVRB (biliverdin reductase B)
- C1RL (complement C1r subcomponent like)
- C3 (complement C3)
- CA2 (carbonic anhydrase 2)
- CAPN1 (calpain 1)
- CAST (calpastatin)
- CAT (catalase)
- CCNB2 (cyclin B2)
- CD44 (CD44 molecule (IN blood group))
- CFB (complement factor B)
- COL11A1 (collagen type XI alpha 1 chain)
- CPA3 (carboxypeptidase A3)
- CRABP2 (cellular retinoic acid binding protein 2)
- CXADR (CXADR cell adhesion molecule)
- CYP4B1 (cytochrome P450 family 4 subfamily B member 1)
- DEFB1 (defensin beta 1)
- DHCR24 (24-dehydrocholesterol reductase)
- EMP2 (epithelial membrane protein 2)
- EPHX1 (epoxide hydrolase 1)
- FDFT1 (farnesyl-diphosphate farnesyltransferase 1)
- FGA (fibrinogen alpha chain)
- FGB (fibrinogen beta chain)
- FGG (fibrinogen gamma chain)
- FOXC1 (forkhead box C1)
- FTH1 (ferritin heavy chain 1)
- GAA (alpha glucosidase)
- GJA1 (gap junction protein alpha 1)
- GLUL (glutamate-ammonia ligase)
- GPER1 (G protein-coupled estrogen receptor 1)
- H2AC6 (H2A clustered histone 6)
- HMGCS1 (3-hydroxy-3-methylglutaryl-CoA synthase 1)
- HMOX1 (heme oxygenase 1)
- IDH1 (isocitrate dehydrogenase (NADP(+)) 1)
- IFIT1 (interferon induced protein with tetratricopeptide repeats 1)
- KRT14 (keratin 14)
- LAMP2 (lysosome associated membrane protein 2)
- LCN2 (lipocalin 2)
- LGALS3 (galectin 3)
- LITAF (lipopolysaccharide induced TNF factor)
- MAN1A1 (mannosidase alpha class 1A member 1)
- MINDY1 (MINDY lysine 48 deubiquitinase 1)
- MSMB (microseminoprotein beta)
- MSMO1 (methylsterol monooxygenase 1)
- MT1E (metallothionein 1E)
- MUC1 (mucin 1, cell surface associated)
- NAT1 (N-acetyltransferase 1)
- NUPR1 (nuclear protein 1, transcriptional regulator)
- NXN (nucleoredoxin)
- PIK3R3 (phosphoinositide-3-kinase regulatory subunit 3)
- PRSS23 (serine protease 23)
- PTN (pleiotrophin)
- RBM47 (RNA binding motif protein 47)
- RNASET2 (ribonuclease T2)
- RPS4Y1 (ribosomal protein S4 Y-linked 1)
- S100A8 (S100 calcium binding protein A8)
- S100A9 (S100 calcium binding protein A9)
- SCNN1A (sodium channel epithelial 1 subunit alpha)
- SELENBP1 (selenium binding protein 1)
- SEMA3C (semaphorin 3C)
- SERPINA1 (serpin family A member 1)
- SERPINA3 (serpin family A member 3)
- SERPINF1 (serpin family F member 1)
- SYBU (syntabulin)
- TACSTD2 (tumor associated calcium signal transducer 2)
- TIMP3 (TIMP metallopeptidase inhibitor 3)
- TMT1A (thiol methyltransferase 1A)
- TPST2 (tyrosylprotein sulfotransferase 2)
- TRIM22 (tripartite motif containing 22)
- TTC39A (tetratricopeptide repeat domain 39A)
- UGDH (UDP-glucose 6-dehydrogenase)
- VTCN1 (V-set domain containing T cell activation inhibitor 1)

Decreased expression (25):
- AMIGO2 (adhesion molecule with Ig like domain 2)
- CAMK2N1 (calcium/calmodulin dependent protein kinase II inhibitor 1)
- CCND1 (cyclin D1)
- CXCR4 (C-X-C motif chemokine receptor 4)
- DPYSL2 (dihydropyrimidinase like 2)
- DUSP4 (dual specificity phosphatase 4)
- DUSP6 (dual specificity phosphatase 6)
- FABP5 (fatty acid binding protein 5)
- FXYD5 (FXYD domain containing ion transport regulator 5)
- GRK5 (G protein-coupled receptor kinase 5)
- IARS2 (isoleucyl-tRNA synthetase 2, mitochondrial)
- IER3 (immediate early response 3)
- IGFBP5 (insulin like growth factor binding protein 5)
- MGLL (monoglyceride lipase)
- PLAC8 (placenta associated 8)
- PMP22 (peripheral myelin protein 22)
- PNMA2 (PNMA family member 2)
- SIK1 (salt inducible kinase 1)
- ST3GAL5 (ST3 beta-galactoside alpha-2,3-sialyltransferase 5)
- TFF3 (trefoil factor 3)
- TGFA (transforming growth factor alpha)
- TGM2 (transglutaminase 2)
- TSPAN8 (tetraspanin 8)
- TUBA4A (tubulin alpha 4a)
- TUBB4B (tubulin beta 4B class IVb)

Gene list: BRD-K50168500_canertinib_HCC515_24_h_0.04_um
